Gene list: A549_Obatoclax Mesylate_10nM_24h
Species: Homo sapiens
Database: Harmonizome dataset Sci-Plex Drug Perturbation Signatures
Description: Obatoclax Mesylate 10nM perturbation in A549 cell line at 24h timepoint (Sci-Plex)
Set type: drug perturbation
Association: gene-drug perturbation associations by differential expression of gene following drug perturbation
Measurement: gene expression by RNA-seq

Increased expression (500):
GAPDH, AKR1C2, ENO1, ALDH3A1, AKR1B10, KRT8, AKR1C3, KRT18, ABTB3, TXNRD1, S100A10, NR3C1, KRT81, FTL, NRCAM, VPS72, PKM, RPS2, CLU, IGF1R, TLN1, FAF1, CAMK2D, MYO1E, ASPH,
PBX1, VEZT, RAD51B, RBFOX3, MRPL13, TKT, EIF5B, GALNT10, DST, PRKDC, PRRC2C, BRCA1, PCDHB16, HSP90B1, CEP128, VIM, POTEF, PRKCE, ATAD2, RTN4, SLC3A2, RPL13A, DENND5B, EIF4G1, DSG2,
METTL15, PHGDH, VPS53, HACD3, SET, CACNA2D1, MKI67, KATNBL1, UBE2G1, TAGLN2, HDGF, GLIS3, SYT1, PACSIN2, PFN1, IQGAP1, HSP90AA1, CMIP, RPS19, PLCH1, PTMA, CLTC, RPL38, POLR2A, TMSB10,
HNRNPA2B1, XRCC5, HCFC1, RPL30, DDX56, PPP3CA, RPL8, ACLY, COL5A2, ALDH3A2, SLC35F3, MAGT1, HSPD1, VDAC2, AGFG1, RPLP2, ATAD5, ILF3, RPL39, MARCHF7, PPP6R3, S100A6, GCLC, CRIM1, NUP98,
ANXA2, ASPM, DKK1, TCOF1, CCT7, DSPP, TBC1D5, CDC42BPB, KPNB1, NIPBL, ANP32B, DOCK10, CCDC88A, LDHB, ATP2B1, BOD1L1, PANK2, ELF3, DCBLD2, AFF4, BRIP1, DPEP2, EIF3A, CENPF, SLC35E3,
GLYR1, PTGR1, MUSK, KIF2A, ARHGAP11B, CHST11, ZMYND8, PDSS2, S100A4, RFWD3, PDE7B, ANO6, RHOA, TBL1XR1, RPLP1, CD44, HMGB1, FADS2, LAMP2, FBXO11, CCND1, GSTP1, RSL1D1, SLTM, MPG,
ARL6IP5, MICU1, TUBA1C, PTCD3, AP2B1, MSRB3, SERBP1, SENP6, RHOBTB1, OAZ1, IMMT, FLNA, SEPTIN11, CERS6, AP3D1, MCM4, CLIP1, CASK, FBL, CDC37, ASCC3, RRBP1, HFE, SRRM1, SEPTIN10,
LARP1, NUP62, CYP24A1, MIS18BP1, MLEC, DHX9, ANXA1, TOMM20, MCM6, SYNCRIP, RNF13, IFT81, LCOR, SMARCC2, NPEPPS, SDC1, RABEP1, SNF8, NOP2, STRBP, CARD8, QSER1, TUFM, SETX, CENPK,
UBB, TK1, TPI1, TMPO, USP1, DIAPH1, IPO7, RPS27A, TIMM50, GNAS, UBXN4, CCND3, BICD1, NR6A1, SEPTIN7, PFAS, GOLIM4, HSP90AB1, SKA2, UBA6, PPP1R15B, ARRB1, NCAPD2, NRIP1, PSMA7,
TUBB4B, USP48, VCAN, FBXO34, PRG2, EIPR1, AKR1A1, UBC, RNF43, UBL4A, AHCTF1, MBTD1, MAP4, PCLAF, UQCRFS1, RABGAP1, KLF7, ASXL2, RNASEH1, P3H4, RPS8, PKN1, CENPP, MRPL41, RBBP7,
AHCYL1, RRM1, WDR33, CDK5RAP2, HP1BP3, CANX, API5, THRAP3, LRBA, RPRD1A, RPS17, TM4SF1, PCM1, COX8A, EIF5AL1, DYNLL2, ZFR, VOPP1, TGOLN2, RPS7, PCNX2, PLS1, STARD4, RANBP2, LRIF1,
CHN1, SEMA3C, PHPT1, BARD1, FLII, ZSCAN5A, KNL1, CLSPN, ZZEF1, CCAR1, TBC1D31, FAT1, HACD2, DNA2, PSMB7, MACF1, WDR70, RPS15, MRC2, LGR4, HERC2, TMEM135, TGFBR3, SAAL1, DNMT1,
SMG1, IQGAP2, NACA, IL18, ATL3, PSMD12, H1-3, HJURP, KIF21A, KIAA0586, TOPBP1, DHX15, PRIM2, OGA, MAPK1, DNAJB12, ANAPC7, NONO, PDCD6IP, KDM1A, GNPTAB, DOCK5, ABCC2, USP13, RBM41,
QRICH1, EHMT1, NUAK1, CKAP2, PUM1, LRP6, PDE1C, TPM3, SUCO, GALNT15, CORO1B, BRD10, SLC11A2, SRSF11, CALM1, HDGFL3, WNT7B, SMC4, FAM50A, GAB2, RPL29, SMG7, KMT2E, LGALS3BP, B9D1,
MIMS2, ATRAID, TRIM28, TGIF1, RPS6KA3, TGFB2, RBM20, NCAPH, TAX1BP3, SEMA3A, CHMP2A, NAP1L4, RNF121, ABCF2, GALNT2, DSCAM, DDX10, RPL11, CEBPZ, EPAS1, SOS1, IBTK, TYW1B, ICE2, PTMS,
RAB33B, CYP4F3, CTPS1, RPL34, NAP1L1, FBXO5, MAP3K11, USP9X, PARN, MORF4L2, KCTD1, GPC1, ID1, NKTR, NQO1, FSTL3, BBX, SSX2IP, SMARCAD1, TAF3, CPSF3, CDCA2, TRAPPC8, SFTPA2, BCAS3,
RPS3, RPS5, SPNS1, STK32B, ITFG1, FAM168B, NSMCE4A, SLIT3, SOCS4, DIAPH3, MSH6, CAMK2N1, CHORDC1, KCNN4, TMX1, TMEM209, CAMSAP2, SIPA1L1, DYNC1LI2, TSKU, DNAJA3, DZIP1, ZC3H13, PRKAR2A, PSMC3,
RASSF3, FDPS, M6PR, CS, IFRD2, JOSD2, PRXL2A, NOP56, LDAH, BCLAF1, HNRNPAB, STMN1, WASL, VKORC1L1, ECPAS, LRIG1, PIGU, BRI3BP, PRDX4, CEP152, WDR36, MTR, USP47, SRSF7, VPS45,
SSB, LCLAT1, TM4SF20, OCIAD1, BMS1, DBF4B, DNAH14, TEAD1, INTS7, POLA2, CDC73, KDELR1, HNRNPUL1, THAP12, GJD3, SQSTM1, NUCKS1, POGLUT3, IGF2BP2, ITPK1, CYBC1, ATP6AP2, NDUFS1, UCHL1, KLHL8,
ZFHX4, PLCE1, KIF20B, IGFBP3, ZNF770, CCDC138, KIAA1958, IER5L, HNRNPF, TUBA1A, KCTD3, SEC23IP, SYNE2, TRIM44, UBE2L3, RPL19, CCT2, NSFL1C, DGKD, LZIC, SP3, UBN1, ZNF33B, GTF3C1, HSPH1

Decreased expression (500):
ABCC3, TBC1D8, NFAT5, ARHGAP26, PDE10A, RHPN2, FAM107B, PDLIM5, PPP1R9A, ARHGEF28, CUX1, AKAP13, FNDC3B, MUC5B, LPGAT1, MYO10, PDE4D, NRG1, HIP1, BMPR1B, CNTNAP3B, USP32, ZSWIM6, EXT1, GFPT1,
ZNF609, MAP3K2, JUP, COP1, GABRB3, PAPPA, SIPA1L3, EIF4G3, PRKCA, C5, PTPRJ, CDC42BPA, CCDC91, MRTFA, USP34, APP, ATRX, MED13L, LRMDA, NTN4, ARL15, CUEDC1, ABCC4, PPP1R13B, ANKRD11,
CNTN1, ATXN2, ITGB1, AOPEP, CTBP2, MTUS1, GRAMD1B, TBL1X, KDM2A, NEDD4, PLD5, SPAG9, PTPN12, AGR2, RNF19A, PTPRK, ERRFI1, MKLN1, SBNO1, MDM2, RBM47, IRS2, UGDH, TTC28, ARHGAP5,
CTNNA1, METTL16, CCDC57, KMT2A, TAOK3, PDE7A, CYRIB, ERC2, CYB5B, FAM222B, FOXP1, SLC12A2, ATP1B3, COL4A5, ITSN2, NUMB, AGAP1, SHANK2, TAOK1, SEPTIN9, FAM177A1, ADGRG6, UBE3C, THSD4, DOCK1,
CBFA2T2, ENSA, AP1S3, AKAP12, WNK1, TNRC18, PTP4A2, WDR44, MYO1D, TSC22D1, RAB1A, MAP7, SLC7A11, ERC1, JMJD1C, ZCCHC7, CSGALNACT1, PUM2, HSPA9, VPS35L, ADAM10, PCYOX1, LIMCH1, PLD3, PPP1R21,
EYA4, KPNA4, GPCPD1, PTK2, BRD4, TFPI, CUL4A, FGB, GPD2, STX8, MYADM, PDE4B, PTPRM, KLF5, UBE2K, MTDH, ABR, KMT5B, EZR, SCAF8, PACS1, CACNA1D, HERC1, NETO2, MPRIP,
RICTOR, BLTP2, MSI2, ZBTB20, FN1, RPRD2, UBA2, FBXL20, PRPF3, ZNF652, CSTPP1, GTF2IRD1, DNM1, ARID4B, BMP6, COX6A1, RASAL2, TJP1, PTPRA, LDLRAD3, CP, GATAD2A, RAB2A, WWOX, SREBF2,
TANC2, INO80, LYPLA1, PDE8B, UBE2R2, TMEM41B, MAVS, AMBRA1, CMTM8, MMAB, ARFGEF3, TPM1, RCN1, FMNL2, ZNF638, KPNA6, CARMIL1, SERINC5, HGSNAT, NR4A1, FBXW11, GPX2, L2HGDH, ARF4, RPL37,
TMEM245, SETD2, ASAP1, PDE3A, COL4A4, ANKRD27, TRAF3, KHSRP, RNF111, USP8, LYRM4, SIL1, NPLOC4, SLC39A11, TCP11L1, PTEN, ATG7, RAPH1, ANXA4, PCDH9, PLCB1, ARHGAP1, PTPN2, RCOR1, PRKCI,
CAVIN1, DENND4A, ATAD2B, TACC2, KIAA0319L, HECTD4, SCMH1, AP1G1, ARIH1, ZSWIM7, SLC4A7, PATJ, GNAQ, UEVLD, CFDP1, MUC5AC, ASXL1, NEO1, CEP112, SCAI, FILIP1, GRB2, FAM168A, LMAN1, FHIT,
LARGE1, ALCAM, FBXL17, MRTFB, TMEM131, SCD, ZFAND3, PSEN1, AUTS2, CCT4, KCNH8, SYNRG, TRIM37, MCM9, RORA, DSTN, SMIM14, FNDC3A, R3HDM1, TFCP2, DARS1, YWHAG, FGA, SNX25, PLPP1,
ANKRD44, ERCC6L2, CTTN, SOD2, MGLL, POU2F1, SH3PXD2B, DUSP16, PLOD2, GPRC5C, PHC3, GPRIN3, ABI1, ANKRD13D, ZBTB7A, CLIP2, BCL2L1, ARHGEF3, YWHAQ, FGD6, USP53, FCGBP, STYXL1, SOX4, RPL18,
PCED1B, WDPCP, ATP1B1, ALDH3B1, PLXND1, ADAM17, ACYP2, EFNA5, ZNF254, NFATC2IP, SPATA6L, LPIN2, RNF216, EEF1D, LHFPL2, EGR1, ZFHX3, ABTB2, DHX34, ZZZ3, SVIL, SNAP25, LDHA, SCN9A, FNBP4,
AMOTL1, LINGO2, PAQR5, SREBF1, VWA8, KCMF1, ADNP, FLVCR1, CEP290, PAN3, EVA1C, SLC25A43, ORAI2, ITPR2, UBAP1, KMT2C, SH3RF1, KCNT2, HMBOX1, AP3B1, NCEH1, RPLP0, LAMC1, SEC31A, SYNGR2,
SLC38A2, CLDN2, OXSR1, FBXL18, NFE2L1, ZYG11B, KLF3, TMC5, CADPS2, TPX2, PTPN3, TMEM117, SMAD2, MAST4, HNRNPLL, TECPR2, ZNF644, MDFIC, UACA, DIP2B, ERN1, XPO7, HSPB1, PRKD2, EPS8,
LIPH, CEP89, DIP2C, RERE, FAM135A, CAPZA1, IPO11, PLA2G4A, TNFRSF10B, MYO15B, CDS2, EXD3, RNF217, WDR59, STK38, ADGRV1, RAB3GAP1, LUC7L, FOXK2, ITCH, TNS4, LRCH3, TMTC2, NSUN6, RBL2,
MSH3, APBB2, BAX, RPS14, PPM1B, SLC22A3, INTS6, RILPL1, ARID2, PNPLA8, HUWE1, FRK, NFX1, EIF5, WASHC5, CLNS1A, CD99L2, KHDRBS1, PCNX1, PER2, PEX14, DNMT3A, PDXDC1, SPPL2A, TPST1,
DNAJC7, RAB3GAP2, NLK, FOXN3, IREB2, EAPP, HECW1, STAU2, PRKAA1, TLK1, TM4SF4, DHX30, ARHGEF9, PPP1R12B, SNX1, THADA, MARK3, HSD17B14, LPCAT3, B4GALT1, B4GALT5, NSD3, KLHL29, TALDO1, PTPRG,
PSMF1, LRRC41, DAPK1, LPAR1, NUP35, PSMD1, AAGAB, ST3GAL5, EIF2AK2, PM20D1, ROBO1, TANK, DIS3L2, CLTCL1, EIF2S3, GLS2, PPA2, AHI1, ATP9B, DYNC2H1, UBXN7, ELOVL1, GLG1, SCFD1, KLC1,
TSEN2, CEP95, ATP2A2, NBDY, ABCD3, PDK4, ATXN1, DMAC2, NT5C2, PTPN4, GNB1, DDI2, NIPSNAP2, SLMAP, RAP1GAP2, FASN, CEMIP2, CDK13, PITPNA, ZNF331, ZNF565, PIK3CB, AP2A2, KRIT1, PAPSS2
